Organism: Homo sapiens
Source: BioGRID ORCS
Library: Human Activity-optimized genome-wide library (CRISPRn, knockout, Cas9)
Format: Pool, negative selection
Genes scored: 18166
Analysis: Kolmogorov-Smirnov
Hit criterion: Score.1 (CRISPR Score (CS)) < -0.1 AND Score.2 (p-Value) < 0.05
Study: Wang T (2015), PMID 26472758

Hits (1874):
ABL1, RPL23A, TRMT112, FARSA, ATP6V0C, EIF4A3, PTPMT1, RRM1, POLR2J3, CDC16, RPL9, UMPS, RPL5, GPN2, DNM2, EXOSC4, ATP2A2, RUVBL2, DNM1L, EXOSC6, IARS1, TTI1, DYNC1H1, RPL13, RPP21,
GOLGA6L1, GMPPB, RPS8, RPL8, DPAGT1, YARS2, IMP3, HSPE1, DHODH, SF3B3, PRMT5, ALDOA, GINS2, SNRPD3, BCR, BUB3, RACK1, PFAS, ZNG1E, ZNG1C, DDX49, RPL36, ATIC, DBR1, ATP6V1A,
RPL32, PCNA, POLR2J, RPS3A, TXNL4A, VARS1, RAD9A, PRPF19, PRPF38B, RRM2, RFC5, RPL18, VPS25, RPL27A, ESPL1, AIRIM, HARS1, EEF1A1, HSPA5, SNRPF, PPIL2, CCT2, RPL37, TFRC, WDR1,
HDAC3, PSMG3, NCBP2, CCT3, DDX56, SF1, RPS19, LRR1, EARS2, ATP5F1D, SRSF2, WDR74, POLR2J2, NELFB, CDC45, RPL7A, CDIPT, DHFR, NSMCE3, CAD, HAUS5, QARS1, RCC1, SF3A1, ACO2,
PSMB7, ATP1A1, NARS1, HEATR1, CKAP5, RPL13A, UBE2M, HSPA9, HNRNPU, MVD, RUVBL1, CFAP298, SARS2, DTYMK, SNRNP200, RPL6, RPS15A, EIF2S1, DDOST, RPL15, EIF3G, POLE2, XPO1, USP5, POLR1B,
MYC, CCT6A, RPS6, MRPL41, DHX33, MRPL57, IARS2, CCT4, RPL23, KPNB1, MCL1, SARS1, ZNG1F, MCM2, INTS3, PPAT, RFC2, SS18L2, RPS11, RAD51D, TUBB, AFG2B, MARS2, MARS1, PSMA7,
POLR2L, PIK3C3, POLR1C, POLR2I, ORC6, MFAP1, PPP2CA, RPS3, COPB2, PRPF6, U2AF2, RAN, TBCC, CHMP6, WDR77, SSU72, SNRNP25, DDX21, MRPS16, KARS1, ZNHIT2, PRPF8, PLK1, RPL18A, KIF18A,
RFC3, RPL14, NDOR1, RTEL1, ZBTB11, PRPF31, RPL11, RPS13, BUD23, RPS4X, INO80, PRMT1, RPS28, EIF3D, HEMK2, MICOS10, DDX19A, RPL3, COPG1, MCM7, NOB1, NSF, GTF3A, PHF5A, RPL35A,
EIF6, DDX23, PPP2R1A, NDC80, RPL38, RPS9, WDR43, GTF2B, OGDH, NSMCE1, FKBPL, PSMB4, KIF11, ECD, CDC20, EMC7, TYMS, CTPS1, AQR, PAK1IP1, GATA2, RPL37A, UTP20, PES1, VPS28,
CSE1L, RUNX1, YARS1, RPS18, FEN1, ZNF574, RPA1, TP53RK, HMGCR, MASTL, SNRPE, SPC24, DAD1, TKT, EFTUD2, PPCDC, NFS1, POLA2, SOS1, DHDDS, ATP6V0B, STAT5B, FPGS, RAD51C, ENO1,
COX15, RPS25, ERCC2, EIF3CL, UTP4, PMVK, SCD, PMF1, KRI1, RABGGTA, POP7, TRMT61A, EEF2, ALDH18A1, WDR3, CBFB, RPS7, SLC7A6OS, DARS1, METTL16, MYB, POLR3H, DDX1, RPSA, FASN,
RPS23, USP39, CLP1, LMO2, RPL10, SEC13, NEDD8, PRIM1, GPN3, RPS12, FAM50A, LIAS, SNAPC5, RBM14, RBM14-RBM4, TIMM10, PSMC5, RPS17, ADSL, TSLIG1, NRDE2, NOP58, SRSF1, CYB5B, COASY,
ANAPC2, FAU, COX17, ALG2, PSMD14, NUBP1, POLR2B, DOLK, KTI12, RSL24D1, RPLP0, TUT1, SMU1, HNRNPK, TARS1, CENATAC, METTL1, CYCS, MRPS34, WDR75, EIF3C, LSM2, RBM8A, PDCD2, NVL,
SLC20A1, IMPDH2, DTL, ATP6V1F, POLD2, MCM3, MRPL53, CIAO1, VCP, ZNF622, DDX54, MVK, TARS2, PET117, POLR2A, BRIX1, H3C14, H3C15, SEPSECS, GPS1, PSMB3, SRRT, AAMP, NCAPH, CTU2,
AARS1, CCT5, SRM, RPTOR, TAFAZZIN, TBCB, RPS27A, PPP4C, TANGO6, CHMP4B, CENPM, FARSB, NPIPB5, RPL24, ELP6, MTG2, DARS2, SCO2, DPH3, SDHA, HARS2, SMARCB1, RNGTT, LUC7L3, POLR2C,
WEE1, TSEN34, HSD17B10, RPS5, ELP3, MTHFD1, MRPS6, IPO13, NOC2L, PSMC3, PSMB6, EIF1AD, FDPS, MRPL46, NUP85, UBE2Q2P16, MAU2, PGD, TRAIP, NUDT21, AGO2, PHB2, TRAPPC1, SMC3, DCTN5,
PELP1, MRPS27, RPL12, CPSF2, POLR1A, ANAPC11, TUBGCP5, ORC3, COA5, NAA25, NUP62, TBC1D3F, MRPL33, ZMAT2, PSMD2, TPI1, EIF2B3, ARMC7, SRBD1, ECT2, CDC123, DAP3, CPSF1, PSMA6, MED11,
EIF5B, SKIC8, CIAO2B, RTCB, SF3B4, DONSON, DHX8, FNTB, PFDN6, RPRD1B, RFC1, MRPL9, COPE, ZBTB35, FIP1L1, UTP23, LSM11, CDT1, CDAN1, GCLC, TBC1D3, WDR55, TONSL, ELL, UBA3,
SPOUT1, PRC1, VPS29, MRPS24, ADSS2, RBM39, H3C13, RPS10, PAFAH1B1, HUS1, RANGAP1, NCAPD2, TRMT5, TBC1D3C, RARS1, YRDC, RPS14, WDR4, ELP5, NAT10, H2AC19, H2AC18, BUD31, NSL1, LARS2,
RABGGTB, POLE, RPS15, UBA52, TUBGCP2, ABHD11, TOMM70, ATP6V1D, COPS5, SEPHS2, ARL2, SPI1, GNB1L, UBL5, POLG2, YTHDC1, SUPT5H, WDR46, POLR2G, THOC7, POLR3C, ERG, MRPS11, COX10, PGK1,
ATR, CDC23, PKM, NCOR2, UTP6, TEDC1, MAK16, GTF2H4, URB2, PCF11, SMC1A, RRS1, DDX27, GEMIN5, U2AF1, CHMP2A, PSMD4, TSEN54, NAA50, ASH2L, NUDC, CREBBP, MYBBP1A, RFK, NHP2,
AHCY, SEC61A1, NAMPT, MRPS18B, DNAJA3, PSMD6, TTC27, MCM5, DCPS, RPL10A, PMPCA, GUK1, RPL26, ZPR1, SF3A2, TSR2, PGS1, DDB1, MRPS26, RNASEH2A, COPS3, ELAC2, MPI, SHMT2, TERF2,
RPL34, VMA22, KRR1, CDK9, MTPAP, DHX15, PWP2, ETF1, EIF5A, MRPL21, RAD51, TRAPPC4, ATP5F1A, NUP160, GRPEL1, GFPT1, UROD, RPL30, PSMC2, TIMM23, HYOU1, MRPL43, EIF2B5, DKC1, SLC5A3,
SAP30BP, EIF2S2, CDC73, NUS1, EXOSC7, PSMB2, GAPDH, ERCC3, NOL9, RPS16, NOL6, UTP25, BYSL, MRPL16, ISG20L2, TIMELESS, NUP133, PNKP, SCAP, MCM6, RNPC3, CEBPZ, TBL3, NUDCD3, GFER,
RPN1, LTO1, MRPL38, FDXR, FASTKD5, WDR36, TAF6, SRSF7, CSTF1, CFL1, UPF2, GOLGA8O, KAT5, NUP214, NDUFAF3, PCBP2, OPA1, GTF3C1, DDX39B, THAP11, AFG3L2, MDC1, SNU13, MPHOSPH10, EIF4A1,
SPRTN, RPS2, PPP1CB, NAPA, GRB2, TICRR, ATP6V1B2, EIF2B1, DUT, SUPV3L1, ANAPC4, GSPT1, MRPS25, IPO9, RAE1, XRCC3, PRPF38A, BANF1, MRPL20, PPCS, TIMM29, POLR1F, PCBP1, MRPL4, RFC4,
RPL4, COX4I1, MRPS35, CDC5L, AURKB, GART, PAICS, RPL17, ALYREF, TFPT, INTS11, TMX2, ACTR8, DDX51, SAP18, UTP3, DDX46, POLR3E, ATL2, UBE2I, COPS6, EIF1, SLC38A5, IMP4, RPUSD4,
POLR3K, EIF2B4, HMGCS1, TEFM, BRCA2, KIN, SMG1, COX7C, NOP2, PWP1, OSBP, WDR18, MCMBP, TAMM41, EIF3I, EIF3B, PRPF4, NUP155, CCNA2, TWNK, TCP1, ACLY, CDK1, TSR1, MRPS5,
LAMTOR2, TELO2, QRSL1, HINFP, TBC1D3B, DNAAF10, PSMA1, NOP9, GMPS, BLTP2, NAA10, SUPT6H, SOD2, RBM25, PSMC4, MAT2A, RCC1L, EIF3A, ORC1, BCS1L, UQCRC2, CHAF1A, NOM1, MCM4, SFPQ,
CYC1, PCID2, PGAM1, NOP16, SF3B2, UPF1, BIRC5, LIPT2, FARS2, XAB2, RPAP1, COQ2, RGPD5, RGPD6, EXOSC8, HSCB, PPA2, ISCU, PISD, SNAPC4, RTF2, RBM17, GINS3, COX11, NDUFAB1,
MYBL2, TUFM, AK2, LAS1L, NPLOC4, MRPL34, SF3A3, PSMD3, AKIRIN2, ZWINT, MRPL39, LTV1, CCT8, MRPL15, PREB, DNLZ, SF3B5, SON, MOCS3, RMP64, TFIP11, TTC1, CPSF3, SDHB, CARS1,
ATRIP, GABPB1, COX6B1, FLII, WDR33, PNN, CCT7, SNRPD2, TRRAP, MTFMT, HAUS1, HAUS3, TBC1D3G, GAB2, NUBP2, RAD51B, MED1, RCL1, EEFSEC, EXOSC5, LIN9, RRAGA, EXOSC10, WDR12, CUL3,
RACGAP1, RAD21, DIMT1, PABPN1, NUP43, SNRPD1, CENPW, EIF5AL1, XRCC5, DNMT1, SGF29, PFN1, ZFC3H1, ELP1, NOC4L, BCL2, TRNAU1AP, ACTL6A, GAK, METTL14, RINT1, DIS3, POLA1, SOD1, YLPM1,
SMG5, PTPN23, POLR3A, ATP6AP1, VPS16, STK11, AURKA, NKAP, HSD17B12, KMT5A, EIF4G2, PMPCB, H2BC18, SEC16A, PSMD13, CARS2, HAUS8, GNL3, PKMYT1, PUF60, GTF2H3, MED30, WARS1, SART1, LIPT1,
CSNK2B, MRPS14, PGM3, SETD1A, MRPL12, MARCHF5, IPO11, NUP88, AASDHPPT, RNF113A, SRSF3, MSTO1, CLTC, THOC3, UBA1, NCBP1, PRELID1, HMGB1, RBBP6, SNAPC3, SMC5, NRF1, KDM8, YJU2, ERH,
LIG3, PPAN, PPAN-P2RY11, SDAD1, TIMM44, DNAJC17, DDX52, CIAO3, DPY30, PPA1, LIG1, PAM16, ACTR5, TUBG1, GTF2H2C, ACIN1, GFM1, CAPZB, GRWD1, ARIH1, PPP6C, CHORDC1, TOP1, ROMO1, RPAIN,
PSMD11, DDX41, PABIR1, NIPBL, TPX2, FBXW11, EIF4G1, RNMT, RBM19, DNTTIP2, FANCM, CENPA, DOHH, NUP93, MMS19, THOC2, XPO5, CFAP20, MEPCE, OGT, SHQ1, PSMA2, TRIAP1, GOLGA6L9, ARCN1,
TRAPPC8, DAXX, KDSR, SNIP1, RBX1, CLSPN, KIF20A, RBM10, TRAPPC11, SNRNP35, ABCE1, ABT1, GET3, HJURP, LDB1, MTIF2, VPS13D, DSCC1, MRPL23, H2AC14, NOTCH2NLA, YME1L1, BMS1, DHX9, KMT2D,
RNF31, RHOA, DHX30, INTS5, ACTG2, E4F1, SEH1L, BRF2, RPP14, DDX18, MTOR, UBE2L3, CEBPD, TTI2, PRORP, PPP1R15B, ATP5F1B, PHB1, NLE1, CHD8, ACTB, DNAJC9, PI4KB, GALE, YAE1,
GTF3C4, TAF1C, GCSH, LSM7, TACC3, MTHFD1L, WNK1, MRPL28, TRAF2, SUZ12, MED21, CCNH, NOL11, NSUN4, MED24, KANSL3, RPP30, AFG2A, RPL35, SRRM1, PTCD1, ATP5MF-PTCD1, COPB1, TNPO3, ALG14,
GTF3C3, GTF3C2, TPT1, VARS2, SNAPC1, RFT1, DPH1, LRPPRC, USP37, RPL19, DDX24, STN1, TRPM7, POLR1G, PSMG4, WDR24, SRRM2, NIP7, YY1, XRCC6, EZH2, METTL3, TLE3, GET1, SAE1,
SDHD, NSMCE4A, TOMM22, SDE2, TRMT6, KMT2A, RARS2, HAUS2, SACM1L, GADD45GIP1, CHKA, MIPEP, AURKAIP1, CCDC86, MED19, TOP2A, EMC6, FBXW7, GLE1, DLST, FTSJ3, ATP5PO, PSTK, GSS, SMC2,
IPO7, TAF5L, ATP6V1G1, RPLP2, HMBS, MRPS21, KAT2A, RBMX, VMP1, EBNA1BP2, TOMM40, NARS2, SRCAP, NGDN, COPZ1, PSMA3, PAXBP1, POP4, RPL31, NCAPG, H2AC21, MRPL48, GNL3L, PARS2, TBCA,
NXF1, PSMD7, POLR2D, TEDC2, NUCLEOLIN, ISCA2, HELQ, USP8, NOP56, PRKRIP1, PYROXD1, MMS22L, GEMIN4, PAF1, RPS29, NR2C2AP, HSF1, MRPL51, MTHFD2, ZNF335, WDR25, GGPS1, NOL10, SNF8, CDK13,
ARPC4, MAGED4, MAGED4B, SULT1A4, SULT1A3, OSGEP, DDX20, MRPL17, COQ4, SMC4, H2AC13, RPL7L1, COG4, MAD2L2, WTAP, NUP98, MRPL45, CEBPA, H2AX, STRIP1, RBM28, CIAO2A, VPS18, MAGOH, PPP2R2A,
COX5B, CNOT1, HGS, HAPSTR1, ISCA1, AHCTF1, RRP9, PRPF39, WDR5, ZC3H3, ATPAF2, BUB1B, ARID1A, ANKRD52, RPLP1, MRPS2, USP14, DHX38, CSTF3, SPTLC2, WDR70, VMA12, LSG1, BAG6, HSPA14,
NOL12, CTC1, GATB, IRF2BP2, KIF23, ZCCHC14, MYH9, NAA15, ALAD, EXOSC1, RPL27, SLC25A3, PSMB5, PDSS2, ERAL1, NMD3, GINS1, DCTN2, PDCD7, ATAD5, FAF2, EXOSC2, POP1, MRPL3, RNF168,
CDC6, NUF2, SRD5A3, PNISR, IREB2, NDUFAF8, HAUS4, TUBGCP6, LARS1, GTF2H2, GAR1, ZFP36L2, HTATSF1, LMAN1L, CEP55, GIGYF2, ALAS1, RRN3, TOMM20, TRIM73, MRPL44, PPP1R10, MAD2L1BP, CEP57, SMG6,
TBCD, KAT7, DGCR8, H2BC21, SART3, CHEK1, MED20, TUBA1B, NOP14, TP53TG3D, INCENP, CCAR1, ZC3H18, ZFP36, SBNO1, TXN2, KANSL2, RNASEH2C, GET4, SMARCA4, AMD1, UTP15, MRPS15, RUMY4, EXOSC3,
CMTR1, COG3, INTS9, WDR7, MRPL52, POLG, RRP12, SPC25, OAZ1, MRPL42, POLD3, TENT4B, TP53TG3, TP53TG3B, SKA3, TP53TG3C, DDX10, ARHGAP1, RBBP8, SMARCD2, RBBP5, PTPA, VEZT, MRPS22, MTG1,
MRPL11, CINP, POLR1E, CASC3, PDCL, UQCRC1, MRPS18C, MDN1, ZC3H4, RPAP2, PTAR1, MRPS18A, DROSHA, EIF2B2, ITPK1, PSMD12, APRT, UBTF, GLRX5, TUBD1, EXOC1, RNASEH2B, TOP3A, GTPBP4, TRUB2,
SMARCA5, THG1L, LIN54, ANAPC5, NAA30, AATF, FCGR1BP, TRIM28, SAMD4B, ADRM1, RNF4, CHAF1B, MICOS13, NSA2, WBP4, CDC50A, SMN1, SMN2, CTCF, NAE1, DPH5, TADA3, TSEN2, CARNMT1, NOL8,
TSFM, INTS1, RARA, MED12, SCAF1, CPSF4, TUBE1, SPAG5, ETV6, ZNHIT6, SKA1, WARS2, AK6, ILF2, PLK4, EED, SMC6, PSMA5, STRAP, CEP192, HYPK, SYMPK, THOC1, CDC40, SMNDC1,
NUDT4, SRPRB, LENG8, TEX10, BRD1, SLC25A32, SLC28A1, GPN1, SNAPC2, TBCE, LAMTOR4, TADA2B, LCMT1, DCTN3, HNRNPL, COPA, YBEY, PPP2R3C, RRP1, ZZZ3, MFN2, PAPOLG, AIFM1, CTDSPL2, MTREX,
MECR, TRIM74, XRN2, BRPF1, MRPL10, SPATA31A5, RIOK2, SIN3A, THOC5, CRNKL1, ADAT3, SYF2, KNL1, POLR2H, UBR4, DLD, AP2S1, RPN2, NOL7, BUD13, GON4L, GFM2, DDX47, UQCRFS1, RAD17,
TRA2B, TRIR, COPS4, COX20, POU2F1, LETM1, KRTAP4-8, SMARCC1, EEF1G, YJU2B, SRF, CENPE, MCM3AP, ELP2, NMNAT1, TPR, GFI1, METTL17, DCTN1, PSMB1, LSM3, BRCA1, CNOT9, MRPS12, DDI2,
MRPL37, SYVN1, ZNF407, EMC1, CITED2, DDX28, MIOS, MGAT1, UFD1, SCYL1, RPL7, TADA1, IDH3A, NBAS, PALB2, ZNF830, ZMYND8, DYNC1LI1, SUDS3, TUBB8, PDE4DIP, ZBED2, POLR2F, CDK12, NCLN,
SPOP, CAND1, QRICH1, RPA3, NSMCE2, BORA, FIS1, CLASRP, ANAPC15, EIF3J, STRN, USP36, NADK, MTRF1L, USPL1, RNF40, DHX16, RPP40, UQCRH, SUPT20H, BTAF1, XAGE1A, XAGE1B, RFWD3, RPL29,
CENPC, REXO2, UNC45A, SPEN, INO80E, PGGT1B, HNRNPC, EXOSC9, UBAP1, INTS4, UBE2S, WASHC5, EP300, TAF6L, BPTF, AMHR2, TAF15, MRPS9, HSPD1, CENPI, GNL2, SMG7, RAF1, SPTLC1, PRCC,
C1QBP, THAP1, SEC63, GTF2H1, SLTM, POT1, PDXK, KRAS, CHAMP1, EXTL1, OGA, MED8, GEMIN2, INTS8, CLPB, NUP188, REV3L, SNUPN, PCM1, DOLPP1, IBA57, LSM12, TIPRL, MMGT1, CHD4,
RANBP3, COQ6, PSMG1, PDCD11, TIMM13, VPS52, MRPL14, GPKOW, SLC25A1, CCDC59, SUGT1, RBM5, UBE4B, SCO1, XYLT2, CCDC33, NDUFA13, PRMT2IP, FAAP100, PRR13, RAD1, SYS1, FNBP4, COQ3, C19orf53,
SRFBP1, MALSU1, CHD7, SMARCE1, SAMM50, WDR83, PPIE, OXSM, THAP4, NAF1, ACTR3, VPS33A, TRIP4, PPP1R2, FANCI, PFDN2, TAF8, PRKAA1, RPS21, PI4KA, PCYT1A, CAB39, EIF3L, YKT6, RTTN,
PPP1R35, MNAT1, SERF1A, SERF1B, CHD1, NAA35, ERCC4, TXN, CEP85, ENY2, CWC25, COG8, C8orf33, PDE1B, PTCD3, ING5, MCRS1, H4C15, H4C14, SUPT7L, MRPL24, FANCF, BRF1, ESS2, CIP2A,
MED17, SUGP1, USP10, MAN2C1, B3GNT2, CPSF7, SLC35B1, PNPT1, MIMS1, CSNK1A1, EMC3, UBA2, EXOC2, INTS15, MIS18BP1, UTP11, DPH6, MCM9, SMG8, RBM18, POLR3D, SURF1, PSMD1, FCGR1A, RHEB,
ORC2, TRMT10C, NFATC2IP, VPS45, PRPF3, NOSIP, NOP53, UBE2K, POLR1H, E2F3, PEX10, ICE1, ACBD4, NDUFA2, DEXI, DHX36, VIRMA, TRAPPC5, HUWE1, LIMS3, LIMS4, COQ5, GBF1, WHAMM, PPRC1,
NELFCD, PPIP5K2, TRIP13, PPP6R3, GTPBP8, RIOK1, ATG9A, SPTSSA, CTNNBL1, LUC7L2, TNIP1, SLC3A2, MOGS, MRPL35, DDX6, MTCH2, TIMMDC1, EXOC4, SNRNP27, MTERF4, NDUFB8, MED27, ALG11, MED22, NDUFB10,
STAG3, TAF10, NUP54, TFB2M, TMEM209, GTF2E1, VMA21, CHTF8, NDUFV1, IKZF2, COMMD4, ATF4, ACTR2, PEX5, ZC3H13, POTEH, CDIN1, SLC31A1, TGS1, ACTR1A, CCNT1, MED15, ZEB2, NPAT, SARNP,
SNRPA, MRPS7, PDSS1, GPI, MAF1, UBL7, FUBP1, SREBF1, TYRO3, CCAR2, HROB, CHCHD1, RANBP1, FH, HAP1, F8A3, F8A2, F8A1, IL9R, GOSR2, SSRP1, PRELID3B, SMARCAL1, NDUFAF1, NUFIP2,
MRM2, SDHAF4, HNRNPH3, CLK3, DIAPH1, ETAA1, PELO, THAP12, TCEA1, LRWD1, OTUD5, RPL36AL, KCMF1, MRPL19, STIL, FANCA, DDX42, CDK2, MORF4L1, MBTPS1, UTP14A, ZMIZ1, RAB34, KANSL1, SNRNP48,
KLF16, GTF2F2, SUV39H1, RNF8, STAC2, MTO1, CBLL1, LOXL1, BRD9, EPG5, ANKDD1A, RAB6C, BECN1, CRLS1, SMG9, METAP1, BIRC2, NUP107, HEXIM1, WDHD1, DCAF15, IMMT, RAMAC, EFL1, SPAG7,
ANKRD11, FBXO5, EIF3F, PEX12, PANK3, MATR3, SDHAF1, KIF15, HECTD1, NDUFS2, RAD23B, CLEC18C, KNTC1, PPIB, CYP11A1, CALR, NCOA2, RRP15, CCDC47, VPS72, VPS51, NDUFB6, CHMP1B, RCOR1, RRP7A,
TMED2, TMEM147, SPIDR, PITRM1, CPSF6, TOP1MT, SHARPIN, IPPK, ZSWIM8, ACAD9, SRP54, UQCC2, HK2, CT45A2, PDS5A, KDM4A, PEX14, SRSF10, SLC6A17, ATP6V1C1, INTS13, TP53I13, TTK, CWF19L2, IRF2BP1,
PEX7, SELENOI, UQCRB, INTS7, CSNK1G1, CREB3, DNAJA4, CDX2, CNTROB, STOML2, KPNA4, RAD54B, PPP1CA, TRAPPC9, TIGD3, H2AB3, H2AB2, HMGXB3, RNF214, ZFP91, AGPS, DIDO1, WIPI2, CMIP, DCTN4,
PSME3, MBNL1, SLC7A11, DCP2, ERLIN2, GID8, SIK2, TSPAN31, RBPJ, CEMIP, KRTAP10-9, VCPIP1, DDX39A, RABIF, NDUFAF7, WASHC4, KPNA2, VPS4A, CHD5, NDUFA11, WDR62, CLPX, SAMSN1, FOXRED1, RPGRIP1,
SKIC3, PEX3, ZFP36L1, IWS1, SCAF11, BRD8, FANCC, SPANXA2, SPANXA1, SIAH1, BICD2, PPP1CC, TRMT1, ZBTB45, EGLN2, NRBP2, APEX2, FAAP20, IL16, EXTL3, MIX23, COMMD5, ZAR1L, SSBP4

Screen: Cell-essential genes in KBM-7
Genes with a CRISPR Score (CS) < -0.1 and corrected p-value < 0.05 are considered significant.
Cells: KBM-7 (Chronic Myeloid Leukemia Cell Line)
Setup: Timecourse, 14 Doublings
Phenotype: cell proliferation
